Organism: Homo sapiens
Source: CM4AI KOLF21J CRISPRi Gene Perturbation Atlas, Harmonizome

Up-regulated genes (245):
ACSM1, ACVRL1, ADRA2A, ANAPC4, ANKRD62, ANO4, APOBEC4, AQP1, ARHGAP20, ASB12, ASB15, ASPNAT, ATP13A5, B3GNT8, BHLHA9, BHMT2, BLOC1S4, BORCS5, C3AR1, CACNA1B, CALR3, CCDC27, CCDC71L, CCDC9B, CCN3,
CD79A, CDKN1C, CFAP54, CFAP65, CHRND, CIDEA, CIITA, CKM, CLCNKB, CLEC18B, CMPK2, CNGA1, COL12A1, CRYBB2, CXCL2, CYP1A1, CYP24A1, CYP2A13, CYP3A4, CYS1, DCN, DDX43, DEFB134, DLK1, DLL4,
DMP1, DMRTC1B, DNAAF8, DNAAF9, DNAH12, DNAH8, DUOXA1, DYNAP, EFNA1, EIF1B, EIF3CL, ELAVL4, ELOVL4, ERBB4, FBXL22, FGF8, FKBP1C, FOXD3, FOXE1, FXYD4, FYTTD1, GABRA2, GDPD4, GIPR, GJA1,
GNRH2, GOLGA8T, GPR141, GPR19, GPR37L1, GPR82, GPX2, GYS2, H1-6, H4C4, HAPLN2, HDDC3, HES5, HLA-DPA1, HRH1, IL16, IL36R, INHBC, IQCN, ISL1, ITGB7, KCNE1, KIF1B, KLF1, LCNL1,
LHFPL7, LHX6, LIM2, LRRC61, LRRC70, LRRIQ3, LY96, MAP6D1, MAPK15, MARK1, MKRN2, MOV10L1, MSLN, MUC13, MVB12B, MYBPHL, MYL5, MYO7A, NACA2, NAMPT, NEIL2, NFIX, NKX6-2, NOG, NOP10,
NPIPA6, NPIPA7, NPIPB9, NR1D1, NR5A1, NXPH4, ORM2, OTOP2, OTUD6A, PAK5, PAX8, PCDHA1, PCDHA3, PDE6A, PFDN4, PGC, PI16, PIK3R6, PLPP6, PNLIPRP3, POC1B-DUSP6, POLR2L, POLR3G, PPP1R8, PRB1,
PRKCG, PRL, PROX2, PRR4, PRSS57, PSMB8, PSPN, PTGFR, PXT1, RAB26, RAB3GAP2, RAB44, RFC2, RGPD4, RGS8, RHCE, RIDA, RIPK4, ROCK2, ROPN1B, ROPN1L, RPL35A, RSPH10B2, S100A1, S100A13,
S100B, S100P, SBSN, SCN2B, SDR16C5, SEL1L2, SERPINB2, SH3TC1, SLC22A9, SLC26A5, SLC2A2, SLC2A9, SLC31A1, SLC46A2, SLC5A11, SLC5A8, SLC6A1, SMIM35, SMIM38, SMIM41, SMLR1, SMPDL3B, SPATA17, SPATA22, SPI1,
SRRM2, SUB1, SYTL3, TARBP2, TAS1R1, TCN1, TEX19, THSD8, TLX2, TMEM150B, TMEM238L, TMEM52B, TMEM86A, TOP3A, TRAM1, TRAPPC6B, TRAT1, TREX2, TRPV5, TSPO2, TTC9B, TTPA, UBE2L6, UBE2Q1, UNC13C,
UNC50, VEGFD, VSTM1, VWA3B, WDR13, WDR87, WNT16, ZDHHC11B, ZIC5, ZMYND15, ZNF133, ZNF138, ZNF174, ZNF224, ZNF446, ZNF503, ZNF524, ZNF541, ZNF705A, ZNF99

Silenced gene: GRIN2D
